Organism: Homo sapiens
Source: Enrichr library RNA-Seq Disease Gene and Drug Signatures from GEO
Set type: genes differentially expressed between conditions of a GEO RNA-seq study
Resource: http://www.ncbi.nlm.nih.gov/geo/

Up-regulated or higher (495):
NCOR1, MT-CO1, TPX2, FLNB, WDR26, RAI14, DYNC1LI2, HDLBP, YWHAE, GANAB, HMGN1, SRRM2, EIF3A, NME4, NAE1, RPS6, CCDC47, PDCD6IP, BTF3, XRN2, NID1, ZNF146, KPNB1, UBXN7, VCAN,
PCNT, HIF1A, EIF3E, SRP9, NKTR, ZNF711, FBL, CBX1, ENO2, BUB1B, SLC38A1, PHF10, RNF213, RIF1, GLUL, ROBO1, TFRC, PAXBP1, CDC42, CEP170, CCAR1, EIF4G1, CAST, SMC1A, SUZ12,
PRPF8, PGK1, MDC1, HNRNPR, KIF5B, ANP32E, SSRP1, SREK1, WAC, PAICS, VCL, SMARCA1, ATP1A1, PTMA, AP2B1, JPT2, OCRL, TOP2B, ZMYM4, FKBP10, TMEM123, SLC16A1, UBE2G2, THOC2, NSD1,
HNRNPA3, USP9X, FLNA, EIF4B, GOLGA2P7, CBX5, PFKP, NEFL, GSPT1, DSP, TOP2A, PSAP, PTPRF, MOB1A, SMARCC2, ITPR3, HERC2P2, PCM1, AFDN, SF3B1, HILPDA, ANKRD17, ALDOA, CPLANE1, RP11-466H18,
NDRG1, OGA, PRKAR1A, WNK1, PDXDC1, SRSF1, PANK3, HNRNPF, FUS, TUT4, RPL15, HNRNPK, RBM39, BSG, CHD4, TMPO, LSM14A, PDIA6, KDM3A, CMTM4, NPEPPS, MT-ND5, CCDC14, NSD3, COX7C,
SCD, IREB2, DHX9, EWSR1, PRPF38B, ST13, ADD3, SAT1, DEK, IGF2BP1, CPD, TOP1, DHX40, HSP90AA1, RCN1, CSNK2A1, GPI, RPS2, ILF3, U2SURP, EIF4G3, SOX4, RPL12, PSIP1, CUL4B,
TICRR, HP1BP3, SON, FANCI, BDP1, RAD50, MAP4K4, WSB1, HNRNPC, PA2G4, UBR4, ATAD2, KDM1A, NASP, ZNF207, NCAPD2, CAPRIN1, MAT2A, HNRNPA2B1, BCOR, PHF6, YWHAG, PNN, SKP2, LIMA1,
ANP32A, CLINT1, UBE3C, ZC3H11A, BTAF1, MYH10, NUSAP1, SRP14, YWHAQ, PGAM1, APLP2, SEC23A, SLC2A1, P4HA1, FNBP4, DNM1L, RPL4, TARBP1, MYC, TPM4, PLS3, GTF2I, RPL17, DZIP1, MED13L,
PDIA4, SCAF11, GNAS, ASPM, SMC3, SMARCC1, TMED10, TPI1, YBX1, RABL6, CLTC, SLC25A36, CD164, NCR3LG1, UBE2E1, TMSB10, LRPPRC, FXR1, PTP4A1, NRN1, HMGB2, CPNE3, ALDH7A1, HNRNPA1, NONO,
SPTBN1, HOXA13, BPTF, BLTP2, ACTR2, KMT2A, SLK, ARGLU1, THRAP3, KIF23, NFE2L1, AHNAK, APP, SMCHD1, RPS15A, ARPP19, CSNK1E, CHD1, PRC1, TTLL3, TPR, EIF4G2, CAND1, H1-0, ENO1,
RABEP1, CLIC4, NOLC1, DDX46, ARL5B, UBC, AP3D1, BRD2, SRCAP, SRSF10, VPS35, MIA3, FKBP4, BNIP3L, XPOT, PEG10, PHF3, ZDBF2, SSB, SRSF5, DDX3X, EPB41, TCERG1, BIRC6, HNRNPDL,
BCLAF1, GSE1, EIF5B, SCML1, CHD2, UBA2, XRCC5, GOLGA8A, PLOD2, OAT, BNIP3, CORO1C, LENG8, RCN2, HACD3, HMGB1, HNRNPU, LAMC1, LMAN1, PRRC2A, MACF1, BAZ2A, NPM1, TAOK1, RPL6,
MDN1, RAD21, ADAMTS1, SUMO2, KNTC1, SETD5, TTC3, ID4, SFPQ, VDAC1, PAPOLA, NAP1L1, EPB41L2, CBX3, PRPF40A, NOTCH2, TRIO, DARS2, SEC63, PRRC2C, MTRNR2L8, AFF4, ENAH, OGT, ITGB1,
RBFOX2, HSPA9, MYO6, DDX17, BHLHE40, HSPD1, MKI67, PHIP, RAB11A, IQGAP1, SYNE2, KIF11, NIPSNAP1, PPIG, MTRNR2L12, GOLGA8B, XPO1, HELZ, ID2, CENPF, MYSM1, CKAP2, KHDRBS1, KMT2C, TDG,
CCT5, HNRNPAB, KTN1, TASOR2, LUC7L3, TPM3, ACIN1, PDAP1, CNOT1, DHFR, SPEN, UBAP2L, PPIA, RAN, SRSF7, NUFIP2, EPRS1, PRKDC, DBN1, DYNC1H1, PABPC1, SMG1, AKAP12, MARCKSL1, SACS,
RPL11, NUP205, CCNL2, PTPN11, CPSF6, ZFR, PRP4K, SRSF4, IPO7, SLFN11, RPL7, WASH5P, MAP4, MATR3, UBR5, PDIA3, MTDH, CKAP5, MORF4L2, LTA4H, DDX21, RBM5, SRPK1, SMAD5, CALU,
DLGAP5, MACROH2A1, HUWE1, COPB2, CSDE1, PSMA4, NUCLEOLIN, DDX42, MYH9, STAG2, USP34, EGLN1, PDK1, GLO1, XRCC6, GOLGB1, NUDT21, ZC3H13, NCKAP1, EIF4A2, ETFA, NUP210, HK2, RBM25, IRS4,
PFKFB3, DDIT4, SRRM1, TAF15, RPS24, DYNC2H1, KHSRP, CD2AP, NIPBL, BEX3, LDHA, RBMX, MTR, RANBP2, DICER1, SINHCAF, OPA1, SRSF11, CDC27, CALD1, ZRANB2, TBC1D9B, MLEC, PRDX3, TMBIM6,
SLIT2, PRRC2B, HSP90AB1, HNRNPUL1, BAZ1A, DDX5, PKM, CIRBP, DST, ZNF664, ATP5F1B, PFN2, PNISR, CD46, CALM3, MT-ND4L, TSPAN3, YWHAZ, VPS13A, IPO9, AK2, HSP90B1, HNRNPH3, URI1, LARP1,
ATRX, TUBB, NUP153, ARPC3, SPAG9, SMC4, ARL6IP1, DHX15, LCP1, CANX, NAMPT, IPO5, EML4, ZNF638, SERBP1, HNRNPH1, SKIC3, HNRNPD, MORF4L1, SNRNP200

Down-regulated or lower (493):
SLC25A6, BANF1, HM13, TRMT112, FAM174C, YIPF6, SLC19A1, RCC2, RPS19BP1, DDX56, PAXX, NLE1, GLA, CCDC86, MCL1, UBB, TSR3, STMN3, CDK16, GTF2H5, PREB, PARP1, C12orf57, GRINA, LLGL1,
EIF5A, ATP13A1, POLD2, RPS10, ZNF428, EIF3I, HES4, YIF1A, TCP1, NELFB, RPL18, POLRMT, STUB1, CCT4, ATP1A3, CARM1, EXOC4, COX6A1, ELOB, RPL36A, PHGDH, CBX6, PRCC, UBA52, BYSL,
CTD-2369P2, SLC39A3, YDJC, TUBB4B, USP19, LSM7, ATP5MC2, COX20, ASNS, NOC4L, RPS19, LSM4, MAPK8IP2, OST4, TSC22D3, ARV1, VIM, UBE2J2, EFTUD2, SDC2, MRPL20, MCM7, RPL37, NUS1, USP22,
KRTCAP2, ATP5MC1, H2AX, PPIL1, IMP3, ADISSP, SNRPB, SPC24, ATP5ME, PFN1, MARS1, TACC3, MRS2, RPS14, NKAP, NCLN, NDUFAF8, SOD1, PEF1, MT-ATP8, POMP, RPL38, EIF1, EEF1D, SCRIB,
ADI1, SF3B5, ACLY, NDUFB7, GEMIN2, MTATP6P1, RPS29, RPL19, RP11-2C24, PPDPF, RAB10, COX6B1, ROMO1, ADRM1, RPL5, RPL13, SAMD11, SNRPF, LAMTOR4, ZNF503, ARMC6, ATP6V0E2, IRGQ, MBTPS1, MRPL37,
HSPA1B, KRT18, NME2, TRMT61A, CD320, RRS1, IFRD2, PUSL1, CDC20, MRPL15, HIGD2A, UQCRFS1, HOXA10, RPS27A, RPS5, PPIF, PSMA2, RPS7, MLX, MRPS7, PSMC4, DUS1L, RPS9, UBE2K, TBC1D13,
AHCY, PSMB5, C1orf122, PCBP1, GABARAPL2, TOMM7, SF3B4, UBE2Z, NUBP2, TMEM115, RPL29, ZCCHC12, RPLP2, ELOF1, LONP1, SEC61A1, RPL13A, SLC25A5, ZNF703, RPS13, RNASEK, ISL2, RBX1, ARHGDIA, POLR2E,
VPS28, ITPA, TRMT2A, CDC42EP1, ATP5F1D, CCT3, H2AZ2, EIF4A1, PPP1CC, RACK1, EBP, RPL34, TEX261, RPL37A, AC010970, DDX39A, PGAM5, EI24, SLC1A5, NME3, RPL35A, RTRAF, LRRC59, SHMT1, IMPDH2,
COX5A, RPL8, RPL27, MT-ND3, PUS1, RBM42, RRP7A, SSNA1, UQCRQ, TELO2, NTMT1, POLR2I, MT-CO3, RNF187, WDR82, TRIB3, BIRC5, SCO2, PHB1, STEEP1, TUBA1B, GPAA1, CCND1, CCT7, MT-ATP6,
RPL10, RPL39, ADAR, ZACN, DDT, FTL, GRWD1, RPL36AL, RANGAP1, URB2, RPL31, STRA13, MEN1, DCXR, RPL14, WDR74, NDUFB2, NUCKS1, UQCR11, CDCA5, PSMG3, RPL9, AUP1, NME1, MT-ND6,
CPSF2, TOMM22, PAFAH1B2, NACA, RPL3, UNG, HOXA9, EIF3B, TOMM20, RPS28, RPS18, PKMYT1, YARS1, RPL32, WDR83OS, FARSA, TRIM28, COPS5, RPS21, EEF1A1, PSMB3, JTB, PDRG1, TALDO1, TOMM6,
RAB5IF, CERS2, CKB, NAA10, WDR62, SLC52A2, RPS3, JAGN1, ZNF511, SLC39A14, DAG1, CCNC, SET, NDUFS7, NPDC1, ALYREF, PSMD11, LYPLA2, TK1, RPLP0, JMJD4, APRT, FTH1, PCBD1, TXLNA,
DPF2, SPR, ETF1, CLN6, SRPRB, MRPL4, ANAPC11, ARRDC4, LSM2, TUBA1C, NDUFAF3, KLHL15, NOC2L, EIF2S3, LRP3, H2AZ1, ZBED3, COMT, CENPM, SLC3A2, SGTA, TIMM13, SSU72, TWF1, MT-ND2,
FAU, EIF3CL, EIF3F, MRPS24, VARS1, PSMA7, TRIAP1, PODXL2, PSENEN, HEBP2, RPS23, ATP6V0B, ACAT2, MRPL55, MYCBP, NDUFC2, TPT1, ATP5MC3, CHCHD2, NDUFB11, MRPS12, NDUFA11, ESD, SLC27A4, RPS17,
SLC25A3, SIVA1, MTPN, HINT1, SAR1A, RRP12, SCAMP2, MRTO4, UBL5, NOP2, NHP2, BCAP31, PSAT1, FGF13, NUP85, KEAP1, UQCRH, LRRC75A, PUF60, SRM, RPS26, GTPBP3, HRAS, ATF4, RPS12,
RPL24, MT-CYB, SUPT16H, TOMM40, RBBP7, MRPS26, ZDHHC18, RRP1, EEF1G, SCAMP3, AC012314, MT-ND1, SNRPE, CPNE1, MZT2B, SLC6A8, DPH2, MRPL38, RPL30, RPS16, OAZ1, NRSN2, CSNK2B, SFXN1, RPL28,
TSEN15, RPS4X, PLEKHJ1, TIMM50, UBL7, TSNAX, MANEAL, XTBD1, PPP2R1A, RBM14, UBR7, C6orf62, AP2S1, C19orf53, HMGN2, LRATD1, CDT1, CEBPA, ERGIC3, GJA1, ATP5F1E, CDKN1A, GPX1, ZDHHC7, HSPA8,
GPX4, TEX264, MRPL23, RP11-159D12, STARD7, MBD3, GNB2, XRCC3, ANXA7, PSMB4, PTGES3, TMEM147, MCM5, DVL1, FAM156B, LAGE3, RPL18A, ATAD3A, MT-ND4, RPS6KB2, EIF4EBP1, SNU13, EIF6, MRPS2, SIGMAR1,
RPS15, MYBBP1A, TATDN2, MAZ, TRIB1, RPL36, TRAPPC5, MAPK1IP1L, COX8A, RPL23A, SNHG32, C19orf48P, RPS28P7, NAGK, VDAC2, AIRIM, POLR2L, NCDN, POLR2J, MRPL14, AURKAIP1, IRAK1, RPLP1, CTPS1, ACTG1,
CD81, AEN, NOL6, CCND2, BOP1, NDUFS8, MRPL41, BRI3BP, PRDX2, SLC7A5, BTBD6, POP7, MRPL12, RPL7A, GADD45GIP1, NPM3, RPS3A, HACL2

Gene list: CPSF2 HEK293T knockdown GSE60391
Study: GSE60391
